H1-5
Homo sapiens, CM4AI KOLF21J CRISPRi Gene Perturbation Atlas, Harmonizome

Up-regulated genes (270):
ABCB11, ABCC9, ABHD3, ACOT4, ACTL8, ACTR3B, ADGRG1, ADORA3, ALOX5AP, AMER3, ANAPC5, ANGPTL3, ANKRD30B, ARGFX, ARHGEF6, ART4, ASCL1, ASF1B, ATP5MGL, AVPR1B, BACH1, BANF2, BCO1, BHLHE22, BPI,
BTNL9, C16orf78, C19orf67, C19orf81, C1QL3, C20orf202, C8orf76, C8orf90, CABP4, CACNA1A, CACNA1S, CAPSL, CARNS1, CATSPER3, CBY2, CCDC9, CCER2, CD274, CD5L, CDH8, CDHR5, CEACAM16, CEACAM8, CELA1, CEMP1,
CFAP107, CFAP141, CFAP184, CFAP206, CFAP65, CHADL, CHRM1, CIBAR2, CIROZ, CLEC18B, CLEC7A, CLN6, CNGB1, CNTF, CNTNAP2, COQ4, COX7B2, COXFA4L2, CRX, CTRC, CTXN2, CXCL13, CXCR5, CYBB, CYP2D6,
DAB1, DBP, DBX2, DCAF12L1, DDX53, DIRAS2, DMTN, DNAAF19, DNAJA3, DNTT, DPCD, DQX1, DSG3, DUSP10, EBLN1, ELOVL3, ENDOU, EOMES, EPCIP, EPHA10, ERFE, EXO1, F13A1, F2RL3, FAM237A,
FATE1, FBXO4, FCER1A, FCMR, FFAR4, FGF6, FMOD, FSCN2, GABARAPL1, GALR3, GATA3, GBP3, GBP6, GDPD5, GHRH, GLUD2, GLYATL1B, GMCL2, GRAPL, H1-0, H1-6, H4C14, HES7, HEY1, HLA-DQA1,
HMGA2, HTR3E, IHO1, IL22RA1, ITFG1, ITIH4, ITIH6, ITPKA, IZUMO1R, JAG1, KCNK18, KCNK7, KCNT1, KISS1, KLHL33, LIMS2, LITAFD, LMCD1, LMX1A, LOC107986837, LRP2, LRRC72, LYPD5, LYZL1, LYZL6,
MAG, MAGED4, MIMS1, MKRN3, MPP4, MRPL41, MRPL44, MSX2, MT3, MT4, MTTP, MUC7, MVD, MYO1G, MYOZ2, NANOS3, NFAM1, NGFR, NLRP6, OLAH, OLFM3, OLIG3, OR2A1, OSBPL2, OTC,
P2RX5, PAFAH1B1, PAX6, PCDHA2, PCDHA3, PCDHGA2, PCDHGB3, PDCD1LG2, PENK, PEPD, PGPEP1L, PLA2G1B, PLCB2, PNLIPRP3, PNMA5, POF1B, PPARGC1B, PPBP, PRPF39, PRSS22, PRSS57, PSMC4, PSORS1C1, PTGER2, PTGFR,
PTGS2, PTPN20, PTPRC, PVRIG, RAB10, RAB40AL, RAD18, RFPL2, RGS8, RGSL1, RMP24, SAMD7, SCML4, SDHB, SELL, SERPINA3, SLC25A31, SLC39A1, SNAP29, SOHLH2, SOWAHC, SPATA46, SPDYE4, SRL, SRPK3,
SSTR1, STEAP4, STING1, SYNGR4, TBX15, TCP11, TCP11X2, TEX52, TF, TG, TGM4, THBD, TM6SF1, TMEM268, TMEM52B, TMEM69, TMIGD2, TMPRSS11D, TNC, TNFRSF13B, TNFRSF4, TP53AIP1, TPPP2, TRIM42, TSPO2,
TTC24, UBA7, UBE4A, USH1G, VCX3B, VSIG10L2, VTN, VWA3B, WDR64, WFDC6, WNT10B, XCR1, YPEL4, ZBTB42, ZNF253, ZNF276, ZNF366, ZNF48, ZNF556, ZPBP
